Mazr-Cko Foxp3 Cells Treg GSE123149 1
Mus musculus, Enrichr library RNAseq Automatic GEO Signatures Mouse

Study: GSE123149
Set type: genes differentially expressed between conditions of a GEO RNA-seq study

Up-regulated or higher (250):
1110032F04Rik, 1700025G04Rik, 4930431P19Rik, Abraxas1, Abtb1, AC109138.1, AC149090.1, Acad9, Acap1, Acss1, Acvrl1, Adcy6, Afap1, Ager, Aldh2, Amd2, Ankef1, Ankrd23, Appl2, Arhgap23, Arl14ep, Arrdc3, As3mt, Asrgl1, Atp10a,
Atp11a, B630019K06Rik, Bcl7a, Brsk1, Cacna1g, Camk1d, Cap2, Carns1, Ccdc141, Cd177, Cdip1, Cetn4, Chst11, Clcf1, Col11a2, Col27a1, Colq, Cox6c2, Cpne8, Cracd, Crim1, Crocc, Ctsf, Cttn, Cxxc5,
Cygb, Cyp2d22, Cyp4f13, Dact1, Dapl1, Derl2, Dgke, Dglucy, Dip2b, Dnah17, Dsp, Enc1, Epb41l1, Eps8l1, Erbb3, Erln, Ermard, Esrp2, Ext1, Fgd4, Foxn3, G0s2, Gadd45b, Galnt7, Gcdh,
Ggt7, Gm10053, Gm12435, Gm13597, Gm13772, Gm14292, Gm21985, Gm2308, Gm2427, Gm2897, Gm3194, Gm33707, Gm3468, Gm3512, Gm42814, Gm4956, Gm5786, Gm6741, Gm7061, Gm8956, Gm9403, Gm9522, Gm9531, Gm973, Gpcpd1,
Gpx4, Grifin, Gsta3, H1f4, H3f3b, Homer3, Hs3st3b1, Hspa12a, Igf1r, Igkv10-94, Insr, Irf6, Itga5, Itga9, Kcna2, Kctd18, Kdg4-ps1, Kdm6b, Klhl24, Ksr2, Lbhd1, Ldlrap1, Lrp8, Ltbr, Ly6c1,
Mad1l1, Man2c1, Map4k2, Mapk11, Mapk12, Marveld1, Mbnl1, Lpcat4, Mcoln2, Mdm4, Megf11, Mfge8, Mfsd8, Moap1, Mtss1, Mycbp2, Necab3, Nhsl3, Niban3, Nmnat1, Nod1, Npc2, Ntn1, Ntrk3, Odad4,
Osgepl1, Patz1, Pecam1, Pepd, Pik3ip1, Pim1, Pip4k2a, Pisd-ps1, Pkdcc, Plcxd1, Plekha7, Plxnb1, Pnkd, Pnrc1, Ppic, Ppp1r2, Prdm5, Prdm9, Primpol, Prkaa1, Pros1, Prrt1, Psd3, Ptpdc1, Qprt,
Ralgps2, Rasal1, Rasgrp4, Raver2, Rhbdl3, Rhod, Rnf13, RP23-325D10.3, Rpl27-ps3, Rsl1, Rtn4ip1, Rtn4rl1, Sall1, Sec61a2, Sergef, Sgcb, Sh3pxd2a, Slc12a5, Slc25a24, Slc35d1, Slc67a2, Smo, Snn, Snx21, Sorcs2,
Sox4, Spaca6, Spag9, Speg, Sptbn2, Sqor, Srsf5, St8sia1, Stoml1, Susd3, Sv2a, Syt12, Tab3, Tcaim, Tdrp, Tesc, Tfr2, Tgif1, Thbs3, Tia1, Tincr, Tmem121b, Tmem221, Tmem243, Tmem245,
Tmt1a, Tnnt2, Trav10, Trdc, Trim2, Ttyh1, Vav2, Vipr2, Vps37b, Wnt3, Xkrx, Xlr3b, Xpc, Xpo4, Zfp1002, Zfp2, Zfp280d, Zfp429, Zfp459, Zfp516, Zfp518a, Zfp579, Zfp710, Zfp784, Zfp874a

Down-regulated or lower (250):
2510009E07Rik Abcb9 Adam9 Adamtsl4 Adcy9 Agpat2 Agpat4 Agtrap Ahi1 Ahr Ahsa1 Alox5ap Ankrd23 Ankrd29 Ano7 Anxa6 Arrdc4 Asah1 Atic Atp1a1 Atp5mk Atpaf1 B4galnt4 Bag2 Bbc3
Bop1 Btbd10 Btc Capzb Casz1 Ccdc92 Ccnj Cd101 Cd160 Cd200r1 Cd86 Cdca7l Cdkn2c Cdv3 Cenpp Cep112 Chordc1 Ciapin1 Cib1 Cluh Cnksr3 Col23a1 Coro2a Coro2b Cotl1
Cox7a2 Cox7b Cpa3 Crmp1 Ctnnd1 Ctsw Dclk2 Dcun1d2 Ddit4 Ddx21 Ddx31 Dip2c Dynll1 Ebi3 Ehd1 Entpd1 Erf Evi2b Fam111a Fasl Fasn Fbxl8 Filip1l Flcn Frmd4b
Fsd1l Gata2 Gatb Gbp2b Gdf11 Gltp Gm10036 Gm10108 Gm10145 Gm10557 Gm12191 Gm13092 Gm14659 Gm15427 Gm17764 Gm19680 Gm20691 Gm20784 Gm21378 Gm21992 GM26602 Gm3005 Gm44126 Gm6939 Gm7381
Gm7488 Gm8355 Gng2 Golm1 Got1 Gpr83 Gyg1 H2-Ob Hgfac Hirip3 Hspa4l Hspa8 Hspe1 Hsph1 Igflr1 Ighv1-72 Iho1 Il11 Il18r1 Ildr1 Ino80e Iqsec1 Islr Itgb1 Itgb1bp1
Jag1 Jpt1 Jpt2 Lamc1 Lamtor3l Lclat1 Lman2 Lpgat1 Lpin2 Lpxn Lrrc59 Lxn Mapre2 Mgmt Mical3 Midn Miga1 Mxd4 Myo6 Ncbp2 Ndst1 Ndufa7 Nectin1 Nfe2l1 Nkg7
Nme2 Nol9 Nudc Or52a24 Osbpl7 Osgin1 Oxnad1 P2rx7 Parvg Pcbp3 Pde11a Peak1 Pfkp Pgam1 Pglyrp1 Phgdh Pkp3 Pld3 Polr1b Ppp5c Pprc1 Prag1 Prelid1 Prex2 Prg4
Prkar2a Prkcz Psen2 Ptch1 Ptpn13 Ptpn3 Ptrhd1 Rbl2 Rbm12b2 Rbmx2 Resf1 Rilpl2 Rnaset2b Rnf144a Rpl17 Rpl36a-ps2 Rprd1b Rps12-ps3 Rps6-ps4 Rtca Rundc3a S2bpcox16 Sec61b Sec61g-ps2 Serpina3g
Sh2d2a Slc16a3 Slc25a12 Slc35g1 Slc38a1 Slc38a12 Slc7a1 Smim24 Sms-ps Snrpa Snx9 Spin2c Spint2 Srms St14 Stip1 Stk35 Stk39 Supt4a Syp Tagap1 Tbxa2r Tgfb1 Tkt Tmem138
Traf4 Trgc4 Tshz3 Tspoap1 Tuba1c Tubb4b Txlna Txlnb Ubash3b Ube2l3 Vav3 Vopp1 Vrk1 Wdtc1 Wls Xlr Yipf3 Ywhae Zcchc18 Zdhhc8 Zfp687 Zfp827 Zfp946 Zfpm1 Zxda
